# CPC014 A375 6H-t0513-6584-10.0

Organism: Homo sapiens
Source: Enrichr library LINCS L1000 Chem Pert
Set type: genes differentially expressed after treatment with a drug or compound
Resource: https://clue.io/

Up-regulated or higher (22):
- AK2 (adenylate kinase 2)
- AMDHD2 (amidohydrolase domain containing 2)
- APOE (apolipoprotein E)
- AZGP1P1 (AZGP1 pseudogene 1)
- CCND1 (cyclin D1)
- CD86 (CD86 molecule)
- CLN5 (CLN5 lysosomal BMP synthase)
- DNASE1L1 (deoxyribonuclease 1 like 1)
- ERG (ETS transcription factor ERG)
- ERLIN1 (ER lipid raft associated 1)
- FN1 (fibronectin 1)
- HEBP1 (heme binding protein 1)
- HERC6 (HECT and RLD domain containing E3 ubiquitin protein ligase family member 6)
- HLF (HLF transcription factor, PAR bZIP family member)
- HLTF (helicase like transcription factor)
- IL16 (interleukin 16)
- MNAT1 (MNAT1 component of CDK activating kinase)
- PTK2B (protein tyrosine kinase 2 beta)
- SYNGR3 (synaptogyrin 3)
- TFDP1 (transcription factor Dp-1)
- XYLB (xylulokinase)
- ZW10 (zw10 kinetochore protein)

Down-regulated or lower (15):
ADH5, ASAP3, ASF1B, BAD, BHLHE40, CDC42SE1, CEACAM5, CNOT4, COPS7B, COPS8, EBP, FZD7, ITGB4, LINC01565, LMF2
